Organism: Homo sapiens
Source: Enrichr library LINCS L1000 Chem Pert
Set type: genes differentially expressed after treatment with a drug or compound
Resource: https://clue.io/

Up-regulated or higher (52):
- FBXO24 (F-box protein 24)
- PRLH (prolactin releasing hormone)
- THRA (thyroid hormone receptor alpha)
- UBR7 (ubiquitin protein ligase E3 component n-recognin 7)
- AAK1 (AP2 associated kinase 1)
- FN1 (fibronectin 1)
- TBC1D31 (TBC1 domain family member 31)
- INSL6 (insulin like 6)
- CASP6 (caspase 6)
- FAM184A (family with sequence similarity 184 member A)
- DHRS12 (dehydrogenase/reductase 12)
- BCLAF1 (BCL2 associated transcription factor 1)
- ARHGAP33 (Rho GTPase activating protein 33)
- ATP2B3 (ATPase plasma membrane Ca2+ transporting 3)
- BBS4 (Bardet-Biedl syndrome 4)
- CD4 (CD4 molecule)
- DOHH (deoxyhypusine hydroxylase)
- CD7 (CD7 molecule)
- CLEC2B (C-type lectin domain family 2 member B)
- GYG2 (glycogenin 2)
- GUCY1B2 (guanylate cyclase 1 soluble subunit beta 2 (pseudogene))
- TUBB6 (tubulin beta 6 class V)
- TGM2 (transglutaminase 2)
- DDIT4 (DNA damage inducible transcript 4)
- ADA (adenosine deaminase)
- GUF1 (GTP binding elongation factor GUF1)
- LOC100170939
- TCF12 (transcription factor 12)
- ASGR1 (asialoglycoprotein receptor 1)
- RNF34 (ring finger protein 34)
- CLEC1B (C-type lectin domain family 1 member B)
- RBFOX1 (RNA binding fox-1 homolog 1)
- ERG28 (ergosterol biosynthesis 28 homolog)
- HBB (hemoglobin subunit beta)
- PYY (peptide YY)
- DUSP7 (dual specificity phosphatase 7)
- CDC45 (cell division cycle 45)
- ALDH9A1 (aldehyde dehydrogenase 9 family member A1)
- KCNK15 (potassium two pore domain channel subfamily K member 15)
- EIF5A (eukaryotic translation initiation factor 5A)
- HES1 (hes family bHLH transcription factor 1)
- CACNA1D (calcium voltage-gated channel subunit alpha1 D)
- ETHE1 (ETHE1 persulfide dioxygenase)
- PHGDH (phosphoglycerate dehydrogenase)
- MLEC (malectin)
- ZNF287 (zinc finger protein 287)
- IL16 (interleukin 16)
- INVS (inversin)
- ARHGAP32 (Rho GTPase activating protein 32)
- SPTAN1 (spectrin alpha, non-erythrocytic 1)
- ARID4A (AT-rich interaction domain 4A)
- KAZALD1 (Kazal type serine peptidase inhibitor domain 1)

Down-regulated or lower (56):
KCTD5 AQP1 CREBBP C22orf31 DNM2 LDB3 IL13RA1 IGFBP1 QTGAL CANX PRDX3 IPO7 TMEM109 HNRNPR CPA2 CCL18 ENPP1 CPNE3 EML3 CLDN7 CHMP3 CACNA1I HLA-DMA STMN1 NOP14-AS1
CDHR1 PDIA6 OR10J1 ADRB3 RBMS1 DSCR4 NCAPD2 ABCG1 KIF14 EHD1 PRDM16 C2 MRM1 MIS18A CUL9 ICAM3 STAT1 MAGI1 PLA2G15 DNAH6 LINC01565 MYRF IGFBP2 ST3GAL6 GRB10
NPEPL1 GFAP DPF2 FAM234B ANGPT2 MBNL1

Gene list: CPC009 HEPG2 6H-BRD-K18726304-10.0
